# LJP005 HEPG2 24H-dasatinib-3.33

Organism: Homo sapiens
Source: Enrichr library LINCS L1000 Chem Pert
Set type: genes differentially expressed after treatment with a drug or compound
Resource: https://clue.io/

Up-regulated or higher (47):
AKAP12 AKR1B10 AKR1C1 AKR1C2 AKR1C3 ALDH1A1 ASNS BLNK CEBPZ CEP57 CPS1 CYBA CYP1B1 EDN3 FGB GNG11 H2AC6 IFITM1 IGF2BP3 IGFBP1 IGFBP3 KYNU LAMA4 LGALS3 MGLL
NQO1 NR4A2 NT5E PBX1 PDHX PFKL PIK3R3 PLAAT4 RARRES1 RCN1 RND3 SCGB1D2 SCGB2A2 SFRP1 SIK1 SPTBN1 TFPI TGM2 TMC5 TUSC3 VTCN1 XIST

Down-regulated or lower (34):
- ACOT9 (acyl-CoA thioesterase 9)
- ACTA2 (actin alpha 2, smooth muscle)
- BEX3 (brain expressed X-linked 3)
- C6orf62 (chromosome 6 open reading frame 62)
- CADM1 (cell adhesion molecule 1)
- CD24 (CD24 molecule)
- COL1A1 (collagen type I alpha 1 chain)
- CXCR4 (C-X-C motif chemokine receptor 4)
- CYCS (cytochrome c, somatic)
- DHRS2 (dehydrogenase/reductase 2)
- DPYSL3 (dihydropyrimidinase like 3)
- EREG (epiregulin)
- FABP5 (fatty acid binding protein 5)
- GATA3 (GATA binding protein 3)
- GRWD1 (glutamate rich WD repeat containing 1)
- HMOX1 (heme oxygenase 1)
- LEFTY1 (left-right determination factor 1)
- MAFB (MAF bZIP transcription factor B)
- NEB (nebulin)
- NPTX2 (neuronal pentraxin 2)
- PBX3 (PBX homeobox 3)
- PDPN (podoplanin)
- PECAM1 (platelet and endothelial cell adhesion molecule 1)
- PKIA (cAMP-dependent protein kinase inhibitor alpha)
- PLA2G2A (phospholipase A2 group IIA)
- PTGER4 (prostaglandin E receptor 4)
- S100A10 (S100 calcium binding protein A10)
- S100A2 (S100 calcium binding protein A2)
- SERPINA1 (serpin family A member 1)
- SERPINE1 (serpin family E member 1)
- TAGLN (transgelin)
- TAX1BP3 (Tax1 binding protein 3)
- TNFSF4 (TNF superfamily member 4)
- TTN (titin)
